Organism: Mus musculus
Source: Enrichr library RNAseq Automatic GEO Signatures Mouse
Set type: genes differentially expressed between conditions of a GEO RNA-seq study

Up-regulated or higher (250):
Decr1, Spn, Mybl1, Snap47, Mcm6, Cdkn2c, Papss2, Avil, Tmem253, Abhd8, Msh6, Diaph3, Angpt1, Etaa1, Slfn8, Gna14, Nedd1, Ryr3, Nanp, Rad54l, Wdr76, Zfp35, Mcm8, Phf24, Orm3,
Xndc1, Adgrl1, E2f8, Pola1, Gar1, Pole2, Spcs3, Dynll2, Pfas, Pafah1b3, Rad51, Adgrg1, Cpne2, Irag1, Msh2, Cnpy4, Xrcc5, Gm13233, H2bc21, Rtel1, Trbv13-2, Ipo11, Nup85, Ide, Zik1,
Unc13b, Gm11427, Fancb, Mfsd2b, Zfp667, Klhl42, Pex5l, Rif1, Pcyt1b, Npas1, Zfp27, Arhgef28, Brca1, Abhd16a, Mphosph9, Mlec, Usp20, Slc7a4, Phf19, Poln, Hsph1, Gclm, Acss1, Polh, Mcpt1,
Gm15429, Cks2, Tbc1d8b, Mlf1, Trgc1, Rgs18, Kpna2rt, Rgs13, Kif18a, Gpr34, Rad18, Rnf227, Chek1, Pttg1, Clspn, 6330549D23Rik, Usp17le, Trim37, Tek, Phtf1, Ckap2l, Neto2, Cdc7, Zgrf1, Prickle1,
Wdr90, Gm2223, Sema6b, Cbx5, Brms1l, Topbp1, Rpl19-ps1, Scoc, Pole, Apoo, Cd244a, BC055324, Pbx4, Myb, Cad, Ska2, Rps6ka5, Tcf19, Mms22l, Aldh3a1, Cenpk, Impdh1, Gzmb, H2ac21, Fbxo48,
Blm, Rcan3, Syde2, Crip1, Znhit6, Pcdhga1, Pgrmc1, Ccp110, Mcm2, Atp13a4, Rmdn3, Gm28539, Cenph, Skp2, Mitd1, Wdr6, Amot, Rpgrip1l, Ptpdc1, Twsg1, Uhrf1, Atad5, Gm10268, Tedc1, Nckap1,
Ivns1abp, Ncapd3, Mmp27, Psmg2, Chn2, GM20425, Adora3, Vezf1, Wee1, Nqo1, Bola1, Cep192, Slbp, H2ac20, Mcm7, Exoc3l, Lig1, Atad2, Als2, Sfmbt1, Zfp808, Ctps1, Tm6sf2, Gask1b, Nap1l1,
Il27ra, Gpr139, Tex30, Esco2, Orc6, Icam4, Dnajc9, Prob1, Fam110c, Nxpe3, Zfp367, Ppm1e, Tubb2a, Serinc3, Hrh2, Pidd1, Fanci, Ppif, Trav6-3, Hdgf, Pold1, Ezh2, Psip1, Tuba8, Mcm3,
Gnptab, Rad50, Aaas, Knl1, A830005F24Rik, Nup155, Cma1, Rpa1, Gm43587, Akap17b, Eif5a2, Gmpr, Mesp2, Alad, H1f1, Dtl, Zwilch, Pakap, Cyren, Tubgcp2, Gm28188, Abcb6, Stmn1, Pimreg, Abca5,
Gemin4, Haus6, Gpr176, Prkg1, Ankra2, Scin, Samd14, Ankrd26, Slfn10, Fancg, Bbs12, Kcnab3, Haus3, Ccne2, Hmgb3, Sack1d, Aif1l, Cyth3, Mcm4, Rec8, Pank2, Timeless, Mns1, Kifap3, Rps8-ps1

Down-regulated or lower (250):
Gm13081, Kdr, Rapgef5, Slc9a7, Cdh23, Ttc21a, Slc22a4, Gstm1, Fblim1, Cib2, Csmd1, Rpl9-ps6, Sdc4, Lama4, Trf, Tbx5, Maoa, Il5ra, Gdap1, Ugt1a5, Slc6a15, Pid1, Nlrp3, Kif5c, Mmp12,
Gramd2a, Pak5, Ccdc148, Gabrb1, Gm7609, Gm5421, Kynu, Ank1, Lrp1, Klrb1a, Rasal2, Sfrp1, Igsf9b, Gm29178, Bcar3, Sirpb1a, Cd82, Csrnp1, Kcnh7, Chil3, Iigp1, Cacna1b, Pkp2, Flrt3, Mical2,
Adcy4, Sdc1, Prokr1, Abcg2, Svep1, Arhgef37, Il13ra1, Gm21874, Saa3, Slc15a3, DUSP13, Zfp462, Cd300lf, Rgs3, Gm6522, Stox2, Zfp773, Mfhas1, Kcnk6, Cd5l, Trim6, St18, Ugt1a6a, Gm4841, Muc20,
Sorcs3, Pim3, Rcsd1, Hcn3, Six1, Trim9, Rasd2, Sfmbt2, Tenm4, Tmem132a, Rasgrp3, Foxq1, Ankrd55, Fcgrt, Acox2, Calcrl, Rbp4, Sp140l2, Klhl31, G430049J08Rik, Bean1, Arl4c, Spsb4, Nr4a1, Ptprf,
Dusp5, Ms4a14, Gk5, Cd22, Pag1, Chpt1, Igfbp4, Erc1, Mafb, Plxna1, Tmem86a, Pde6a, Flrt2, Mfge8, St8sia1, Dnah6, Snta1, Pax8, Gng11, Dusp1, Ebf3, Csprs, Dennd3, Myo7a, H60b,
Ifit3b, Pdgfc, Epb41l1, Tma16, Phactr2, Gja5, Tbx15, Synpo, Acnat1, Kcnt1, Gpnmb, Col5a3, Lpl, Atp1a3, Cfh, Zfp326, Ifi203, Treml6, Vmn1r-ps97, Rpl17-ps8, Aff3, GM10181, Slc49a3, D430041D05Rik, Ablim1,
Ctcfl, Rasgef1b, Hfe, Pik3c2b, Mras, Gm33815, Rdh12, Rilpl2, Epas1, Calb1, Nid1, Fam222b, H2-DMb2, Obox3, Mcoln3, GM17571, Gcnt2, Nrep, Myt1l, Ptgfrn, AC125149.3, Npr1, Cyp2j6, Nab2, Inhba,
Prom1, Hr, Igf2bp2, Csf1, Bcat1, Hebp1, Mx2, Lgi2, Cd200r2, Oasl2, Col5a1, Dennd5b, Tns4, Trim2, Rab15, Trpm6, Slc47a1, Erc2, Il21r, C920009B18Rik, Ms4a4c, Cxcr2, Gm29013, Vdr, Gm6902,
Csnk2a1-ps3, Ksr2, Marchf3, Kcnd3, Mob3b, Stab2, Serpinb9b, Cd109, Ldlrad4, Myct1, Cd48, Sbf2, Cgnl1, Uaca, Zfp658, Rara, Ctsl, Slc16a9, Gm15583, Csmd2, Lyz2, Adam19, Lypd6b, Rnd1, Tsku,
9930022D16Rik, Fstl1, Sycp2, Tmem202, Lrrn4, Gm28253, Rbfox2, Osm, Oprm1, Marco, Nxpe1-ps, B4galnt4, Insyn2a, Mmp2, Rassf6, Crisp1, Creg2, Mpzl3, Cdkn1c, Layn, Peg10, Unc5c, Mboat2, Procr, Irgc

Set: Cpa3-Cre Mir-9 Fl Invasive GSE121076 1
Study: GSE121076
